Organism: Homo sapiens
Source: Enrichr library LINCS L1000 Chem Pert
Set type: genes differentially expressed after treatment with a drug or compound
Resource: https://clue.io/

Up-regulated or higher (100):
HLA-DRA, NTRK2, TAPBPL, TBC1D1, DAPK1, PTPN21, ASRGL1, NOX4, ICA1, ABR, CMAS, PRR14, TCTN1, LAMP2, APMAP, IDH3A, ANKRD26, THOC2, CCKBR, MEAK7, FBXO21, ADAM28, ADARB1, PLA2G2E, RGS9,
TAF4, XK, GFI1, DGKD, HUNK, NRXN2, DICER1, P2RY14, TJAP1, CYP2E1, SMC3, RELB, EXOSC4, NAP1L1, NPAS2, IPO9, COPS7B, FZD9, TCF12, JAG2, GNAI2, KLHDC8A, PPP2R5D, MPZL1, AFP,
WFDC8, MAPRE3, KCTD7, CYP2W1, FRMPD4, NR4A3, FOXM1, IGHM, NRXN3, KHDRBS1, SYNRG, GPATCH8, ATP5F1D, CCT8L2, CEP104, ATXN2L, COPZ1, ZNF407, BAHCC1, ANKRD12, PGM5, CAPRIN1, ACAA2, CDC14B, SOX4,
RBKS, HUS1, P2RY2, IFNGR1, ITGA8, CAPN10, MYCBP2, ITGA4, TMEM230, KLHL26, CEP72, COL4A3, ENPP1, PAGR1, TIMP3, RBCK1, WASHC3, ADAM17, CEP76, NSDHL, PPP2R3A, TAF6, LAMA1, NPHP4, ASAP2

Down-regulated or lower (82):
EML3 TEDC2 HSD17B12 CHTOP ZPBP ZSCAN12 ADAMTS8 ATXN7L1 COBLL1 PLXNA1 CHEK2 ETV6 ARL6IP4 RNMT FBN1 CSH1 CDK6 IGHM ANGPT2 HSPH1 HDLBP BCLAF1 CHD3 ZNF586 CLDN7
ETF1 ZZEF1 BCAN ZNF84 ASMT GABRA4 BHLHE40 CDK10 KPLCE HCG4 SESN1 SLC22A1 ARHGAP35 LAMA3 HLA-DPA1 CYP3A43 COG7 ZNF862 GCNT3 ACAT1 SIKE1 GFRA2 TSR3 TRIB1 BAHD1
CHI3L1 CA6 ZNF821 OPLAH ZNF839 AIMP2 ZNF93 ZYX CNNM3 ZSCAN16 HMG20B FKBP4 DHRS2 MNAT1 ATF4 HLA-B XBP1 ZNHIT1 ARPC4 CALM1 RSRP1 ECEL1 TNFRSF4 GABRE MELK
CANX DEPDC5 ASAP3 CSNK1A1 DPP6 CPNE6 LPGAT1

Set: CPC006 U937 6H-BRD-K26664453-10.0
